Organism: Homo sapiens
Source: Harmonizome dataset LINCS L1000 CMAP Signatures of Differentially Expressed Genes for Small Molecules
Set type: small molecule perturbation
Association: gene-small molecule associations by differential expression of gene following small molecule perturbation
Measurement: gene expression by L1000 assay

Increased expression (102):
TICAM1 ISG20 AGR2 TPD52 PI3 MAFF PKP2 CCL20 EDN1 WDR45 DDX17 GABARAP TGM2 RIOK3 TMBIM6 YPEL5 MMP7 H2BC5 MXI1 MAP1LC3B WDTC1 KLF4 HNRNPH1 H2BC4 BTG3
H1-2 IRS2 SDC4 MXRA7 TNIP1 IDS LBH GSN GRN CCNG2 HSPA1A FOXJ3 JUNB 1060P11.3 WFDC2 LCN2 SAT1 MSMB FBN2 LAMA3 CES1 CAP1 JAG1 RNF103 DYNLRB1
ITFG1 IER5 H2BC12 TSPYL5 BIRC3 C6orf62 MEIS1 RRAD PLPP3 COL9A2 YWHAE PDCD4 VIM SCAND1 SIDT2 SMAD3 CTSA GSDMB RAB9A P4HTM GSTM3 ACKR3 LGALS1 CXCL8 TUBA1A
PNKP CFB CHMP1B MIR22HG PDZK1IP1 NFKBIA FOLR1 SMAD7 TMEM59 CCN2 SST TPP1 LRP10 STK26 KLHL24 RELB BEX4 TMC5 HNRNPH2 ETNK1 ADCY9 LAMC2 BASP1 FKBP1B BPIFA1
GABARAPL2 GOLM1

Decreased expression (100):
- ABCE1 (ATP binding cassette subfamily E member 1)
- ADISSP (adipose secreted signaling protein)
- ANP32E (acidic nuclear phosphoprotein 32 family member E)
- AQP3 (aquaporin 3 (Gill blood group))
- ARHGDIA (Rho GDP dissociation inhibitor alpha)
- AUTS2 (activator of transcription and developmental regulator AUTS2)
- BCHE (butyrylcholinesterase)
- C1S (complement C1s)
- C7 (complement C7)
- CALB2 (calbindin 2)
- CALR (calreticulin)
- CCL19 (C-C motif chemokine ligand 19)
- CCNA2 (cyclin A2)
- CDK1 (cyclin dependent kinase 1)
- CDK4 (cyclin dependent kinase 4)
- CTSH (cathepsin H)
- CXCL12 (C-X-C motif chemokine ligand 12)
- CXCL9 (C-X-C motif chemokine ligand 9)
- DAPK1 (death associated protein kinase 1)
- DCN (decorin)
- DHFR (dihydrofolate reductase)
- DKK1 (dickkopf Wnt signaling pathway inhibitor 1)
- DMTF1 (cyclin D binding myb like transcription factor 1)
- DTL (denticleless E3 ubiquitin protein ligase adapter)
- EFEMP1 (EGF-like fibulin extracellular matrix protein 1)
- EREG (epiregulin)
- FABP5 (fatty acid binding protein 5)
- FKBP11 (FKBP prolyl isomerase 11)
- GGCT (gamma-glutamylcyclotransferase)
- GINS2 (GINS complex subunit 2)
- GNG11 (G protein subunit gamma 11)
- GRWD1 (glutamate rich WD repeat containing 1)
- GTPBP8 (GTP binding protein 8)
- HOXC6 (homeobox C6)
- HPRT1 (hypoxanthine phosphoribosyltransferase 1)
- IFI16 (interferon gamma inducible protein 16)
- IFITM1 (interferon induced transmembrane protein 1)
- IFRD2 (interferon related developmental regulator 2)
- IGHM (immunoglobulin heavy constant mu)
- IGL (immunoglobulin lambda locus)
- IL33 (interleukin 33)
- ITGB1BP1 (integrin subunit beta 1 binding protein 1)
- ITM2A (integral membrane protein 2A)
- KRT23 (keratin 23)
- LBR (lamin B receptor)
- LEPR (leptin receptor)
- LTF (lactotransferrin)
- LY6E (lymphocyte antigen 6 family member E)
- MAL (mal, T cell differentiation protein (MAL blood group))
- MCM4 (minichromosome maintenance complex component 4)
- MCM5 (minichromosome maintenance complex component 5)
- MRPL3 (mitochondrial ribosomal protein L3)
- MRTO4 (MRT4 homolog, ribosome maturation factor)
- MTA1 (metastasis associated 1)
- MTHFD1 (methylenetetrahydrofolate dehydrogenase, cyclohydrolase and formyltetrahydrofolate synthetase 1)
- NME1 (NME/NM23 nucleoside diphosphate kinase 1)
- NOL11 (nucleolar protein 11)
- NPM1 (nucleophosmin 1)
- NRN1 (neuritin 1)
- PCNA (proliferating cell nuclear antigen)
- PLAAT4 (phospholipase A and acyltransferase 4)
- PLK1 (polo like kinase 1)
- POLD2 (DNA polymerase delta 2, accessory subunit)
- POLE2 (DNA polymerase epsilon 2, accessory subunit)
- PPP1R14B (protein phosphatase 1 regulatory inhibitor subunit 14B)
- PRIM1 (DNA primase subunit 1)
- PSMC2 (proteasome 26S subunit, ATPase 2)
- PTGDS (prostaglandin D2 synthase)
- PUS7 (pseudouridine synthase 7)
- PYCR1 (pyrroline-5-carboxylate reductase 1)
- RBM34 (RNA binding motif protein 34)
- RFC3 (replication factor C subunit 3)
- RRM1 (ribonucleotide reductase catalytic subunit M1)
- RRM2 (ribonucleotide reductase regulatory subunit M2)
- SCGB1D2 (secretoglobin family 1D member 2)
- SCGB2A2 (secretoglobin family 2A member 2)
- SEPHS1 (selenophosphate synthetase 1)
- SLC5A6 (solute carrier family 5 member 6)
- SLC7A5 (solute carrier family 7 member 5)
- SPARC (secreted protein acidic and cysteine rich)
- SRGN (serglycin)
- SRM (spermidine synthase)
- SRSF3 (serine and arginine rich splicing factor 3)
- SRSF7 (serine and arginine rich splicing factor 7)
- SSRP1 (structure specific recognition protein 1)
- STEAP3 (STEAP3 metalloreductase)
- STMN1 (stathmin 1)
- SUV39H1 (SUV39H1 histone lysine methyltransferase)
- TCN1 (transcobalamin 1)
- TIMM9 (translocase of inner mitochondrial membrane 9)
- TMEM109 (transmembrane protein 109)
- TMPO (thymopoietin)
- TNC (tenascin C)
- TOP2A (DNA topoisomerase II alpha)
- TRBC1 (T cell receptor beta constant 1)
- TYMS (thymidylate synthetase)
- UAP1 (UDP-N-acetylglucosamine pyrophosphorylase 1)
- UNG (uracil DNA glycosylase)
- USP1 (ubiquitin specific peptidase 1)
- YKT6 (YKT6 vesicular SNARE protein)

Gene list: BRD-K37764012_PF-3758309_HT29_24_h_3.33_um
